Gene list: BRD-K53281329_SYK-inhibitor_MCF7_24_h_1.11_um
Species: Homo sapiens
Database: Harmonizome dataset LINCS L1000 CMAP Signatures of Differentially Expressed Genes for Small Molecules
Set type: small molecule perturbation
Association: gene-small molecule associations by differential expression of gene following small molecule perturbation
Measurement: gene expression by L1000 assay

Increased expression (53):
1060P11.3, ABCC3, ABLIM1, ALB, APOH, CAPN2, CD52, CDC42, CDH1, CDKN1A, COL11A1, COL3A1, CXADR, CXCL10, CXCL11, DDIT4, DPP4, DUSP6, EIF2S3, ESR1, EXPH5, FST, GBP1, GBP2, IER5,
IL32, KLF6, KRT23, MFAP5, MXRA5, MYRF, NPDC1, NPR3, P4HTM, PALLD, PLSCR3, RGS10, S100A10, SCGB2A2, SDC4, SFN, SH3YL1, SLC16A1, SMAD3, SNAI2, SOX9, SPP1, TBC1D8, TIMM22, TM4SF4,
TOB1, VNN1, ZKSCAN1

Decreased expression (29):
- AKAP12 (A-kinase anchoring protein 12)
- BMP7 (bone morphogenetic protein 7)
- CRELD2 (CRELD disulfide isomerase 2)
- DLC1 (DLC1 Rho GTPase activating protein)
- EMP2 (epithelial membrane protein 2)
- ERBB2 (erb-b2 receptor tyrosine kinase 2)
- GEM (GTP binding protein overexpressed in skeletal muscle)
- GGH (gamma-glutamyl hydrolase)
- GPX3 (glutathione peroxidase 3)
- HOXA5 (homeobox A5)
- HP (haptoglobin)
- JCHAIN (joining chain of multimeric IgA and IgM)
- LTF (lactotransferrin)
- MAGED1 (MAGE family member D1)
- MS4A3 (membrane spanning 4-domains A3)
- NT5DC2 (5'-nucleotidase domain containing 2)
- OLFM4 (olfactomedin 4)
- PENK (proenkephalin)
- PIGB (phosphatidylinositol glycan anchor biosynthesis class B)
- PLK1 (polo like kinase 1)
- PRG2 (proteoglycan 2, pro eosinophil major basic protein)
- QKI (QKI, KH domain containing RNA binding)
- RNASE1 (ribonuclease A family member 1, pancreatic)
- S100P (S100 calcium binding protein P)
- TCN1 (transcobalamin 1)
- TLE4 (TLE family member 4, transcriptional corepressor)
- TPSAB1 (tryptase alpha/beta 1)
- TPSB2 (tryptase beta 2)
- TSPYL5 (TSPY like 5)
